# GSE163282 12 V 10 ASPIRIN HUMAN

Organism: Homo sapiens
Source: Enrichr library RummaGEO DrugPerturbations 2025
Set type: genes differentially expressed after treatment with a drug or compound
Resource: https://rummageo.com/

Up-regulated or higher (6):
- ACTBL2 (actin beta like 2)
- CPNE9 (copine family member 9)
- DCLK2 (doublecortin like kinase 2)
- FZD9 (frizzled class receptor 9)
- P3R3URF-PIK3R3 (P3R3URF-PIK3R3 readthrough)
- TDRD5 (tudor domain containing 5)

Study: GSE163282
